# Gentamicin-267 mg/kg in Corn Oil-Rat-Kidney-5d

Organism: Rattus norvegicus
Source: Enrichr library DrugMatrix
Set type: genes differentially expressed in rat or human cells and tissues after a compound
Resource: https://ntp.niehs.nih.gov/drugmatrix/

Up-regulated or higher (311):
Ncln, Uap1l1, Rnpep, Dpp7, Ipo7, Ubqln1, Hspa5, Mrpl17, Eif5, Brox, Calm2, Tprg1l, Ptcd3, Ywhah, Plcg1, Usp14, Atf3, Dync1li2, Chd4, Dusp8, Micos10, Sars1, Gars1, Rps10, Cryab,
Dusp3, Pnrc1, Laptm4b, Tmed10, Uhrf2, Copz1, Fbxw5, Hmgn1, Haao, Psmd3, Irf1, Tagln2, Cuta, Cope, Ndufb8, Fam120a, Prdx2, Pmpca, Rab11fip5, Pdia3, Rsad2, Pts, Psmc2, Rraga, Oas1k,
Eef1e1, Gpx3, Klf6, Lcn2, Cxcl16, Ccng1, Ppan, Psma5, Cdk20, Jtb, Rab17, Ifrd1, Vim, Plec, Ndufs7, Atg101, Bsg, Rps3a, Nedd8, Yrdc, Pgam1, Atp13a1, Slc25a3, Puf60, Btg2,
Ccdc86, Macroh2a1, Rab5if, Tatdn2, Dus1l, Rheb, Nlgn2, Phlda3, Tln1, Uso1, Ap2m1, Dis3l, Clk4, Nop58, Gpat4, Kdm5b, Tmem252, Tcp1, Mgmt, Psme1, Kat5, Trak1, Manf, RGD1563521, Prps1,
Trim28, Rpl6, Pitpnb, Psmb3, Swi5, Snw1, S100a16, Utp3, Npc2, Pgk1, Phb2, Pttg1ip, Ubr4, Serp1, Nomo1, Ldhal1, Nherf1, Ola1, Nsun2, Urod, Nedd4, Plrg1, Fem1b, Jagn1, C1qbp,
Rps19, Cdkn1a, Prpf6, Dph3, Cox5a, Ahcy, Psmd9, Slc38a2, Lsm14a, Lgals3bp, Dohh, Timm13, H1f0, Dnajb9, Rbbp6, Stmn1, Usp18, Uba2, Mtarc2, Atp5mf, Prpf3, C1qb, Sptlc1, Rsl1d1, Lyar,
Herpud1, Adsl, Usp3, Tmed7, Gstp1, Fgf9, Ppa1, Ppp4r1, Ugdh, Actl6a, Atp5mc3, RGD1564906, Abcf1, Eif2s2, Fip1l1, Sf3b2, Psmd5, Ifit3, Hspa8, Anxa1, Ostf1, Ube2l6, Irf7, Ppp1cb, Samd9,
RGD1561181, Snrpel1, Psmb10, Tuba1b, Rpl23, Ran, Rpl29, Rpl12, Rps15, Eif5b-ps1, Elmo2, Spp2, Eif2s1, Atp6v1c1, Rpl39, C1qa, Med1, Slc25a33, Tmem50a, Sertad1, Pdia4, Dnttip2, Tubb4b, Enc1, Wdr12,
Khdc4, Rps6, Rnps1, Usp5, P4hb, Ciapin1, Tmem256, Apoe, Eif3g, Cxcl9, Agrn, Cd63, Epcam, Ctsd, Chordc1, Bzw1, Plk2, Atp6ap2, Klc1, C1qc, Rack1, Sdf2l1, Cxcl10, Rexo2, Rpl21,
Pet100, Ppfia4, Osgin1, Timm10, Oasl, Cdv3l1, Gar1, Use1, Odc1, Eif4a1, Rbbp7, Mcrip2, Yars1, Nme2, Adprs, Nek9, Fam98a, Sdcbp, Son, Tnfrsf12a, Furin, Sf3b3, Dynll2, Etnk1, Uqcrh,
Dnajc3, Tyrobp, Anxa5, Vdac3, Dot1l, Mrpl28, Npm1, Jun, Fcgr3a, Rassf1, Cul3, Rps8, Rpl10a, Mrto4, Diaph1, Rpl10, Ctsl, Ints14, Rps17, Hnrnpm, Ammecr1l, Tmed2, Myh9, Dnajc15, Slc19a1,
Ube2b, Gadd45a, Cops4, Fxyd2, Ndel1, Vdac2, Sptbn1, Tmed9, Itpa, Stat3, Guk1, Psmb7, Samm50, Emc10, Clns1a, Stt3b, Cxcl11, Per1, Ip6k1, Chkb, Fbl, Cops9, Ntmt1, Lrpprc, Sae1,
Pdrg1, Csrp1, Spp1, Ddx24, Etf1, Rbm8a, Abcc2, Tob2, Srm, Ldha, Rpl32

Down-regulated or lower (289):
Aadat, Abhd14a, Abhd14b, Abhd17c, Acaa1b, Acaa2, Acadl, Acadm, Acat1, Acox1, Acsl3, Acsm2, Acy1, Adh1c, Adhfe1, Adi1, Adtrp, Auh, Agtrap, Agxt2, Aifm1, Akr1a1, Akr7a3, Alad, Aldh6a1,
Amacr, Anpep, Apcs, Apoo, Arf4, Arpc1a, Arpin, Aspa, Atp5f1a, Atp5f1c, Atp5pb, Atp5po, Atrnl1, Bach1, Bckdhb, Bckdk, Bdh2, Bkgd, Bnip3l, Bola3, Bpnt1, Btbd1, C13h1orf115, Calm3, Calml4,
Camk2n1, Cbr4, Ccni, Cdo1, Ces1c, Chpt1, Chst10, Cib1, Cisd1, Clpx, Cltrn, Clybl, Cmbl, Cndp1, Coa5, Comt, Coprs, Cotl1, Cox7b, Cpq, Crtap, Cryz, Cstb, Cth, Cwc27,
Cxxc5, Cyb5a, Cycs, Cyp2e1, Dao, Dcxr, Ddc, Ddx27, Decr1, Defb1, Dgkg, Dhtkd1, Dio1, Dmgdh, Dpys, Dram2, Dusp7, Echdc2, Echs1, Eci3, Eef1b2, Efr3a, Egf, Ehhadh, Ephx2,
Ermp1, Ethe1, Fahd1, Fbln5, Fbp1, Fbxo9, Fmo1, Fmo3, Fn3k, Folr1, Fos, Fth1, Fuom, G0s2, G6pc1, Galnt11, Gatm, Gclc, Gdi2, Glb1, Gldc, Glul, Glyatl2, Gnptg, Grhpr,
Grpel1, Gsta3, Gstt3, Gtf2h5, Gucy1b2, Hacl1, Hadh, Hadhb, Hao2, Hibadh, Higd2a, Hmga2, Hnmt, Hoga1, Hprt1, Hsbp1, Hsd11b2, Htra1, Iah1, Id2, Id3, Idh3g, Igsf11, Immt, Kcna2,
Kgd4, Khk, Kiaa1191, Kifc1, Klk1b3, Krt7, L3hypdh, Lactb2, Lamp2, Ldhb, Ldhd, Lhpp, LOC103690178, LOC302085, LOC690109, Lrp2, Maf, Manba, Marchf6, Mccc1, Mcee, Mgat3, Mif, Mpc1, Mpst,
Mrpl16, Mrpl41, Mrpl43, Mrps35, Msrb1, Napa, Nat8f3, Ncbp1, Ndrg1, Ndufa3, Ndufb11, Ndufb5, Nipsnap1, Nit1, Nit2, Nme1, Nrep, Nudt16l1, Nudt4, Olfml1, Oplah, Oxa1l, Pah, Palm2akap2, Papss1,
Pbld1, Pcbp1, Pccb, Pck1, Pecr, Pfdn5, Pgcka1, Pgrmc1, Pkig, Plekha1, Plekhb2, Pllp, Popdc2, Ppp2ca, Prkra, Proc, Prph, Prss8, Prxl2b, Psat1, Psma1, Psph, Ptgr2, Pth2r, PTHR1,
Pxmp2, Pyroxd2, Rbp1, Rdh16, Retsat, RGD1565889, Rida, Rnasek, Rnf5, RT1-Da, Scnm1, Scoc, Scp2, Sdhb, Selenbp1, Selenop, Sephs2, Sert1, Slc22a1, Slc22a2, Slc22a5, Slc25a30, Slc25a4, Slc27a2, Slc29a3,
Slc37a4, Slc3a1, Slc6a18, Slc7a12, Slc7a7, Slc7a9, Slco1a1, Slco1a8, Smad5, Smagp, Smim14, Sod1, Sostdc1, Suclg1, Sult1c2a, Sypl1, Tacr1, Tbca, Tcea3, Thada, Thnsl2, Tm9sf2, Tmbim6, Tmem150a, Tmem205,
Tmlhe, Tns1, Tst, Txnip, Ubl3, UGT1A6, Umod, Upb1, Uqcrc2, Uty, Vegfa, Washc3, Wbp2, Zfyve21
